Increased resistance to toxin in HT-29, V. parahaemolyticus with active T3SS1
Homo sapiens, BioGRID ORCS

Phenotypic readout: cell proliferation|HT-29 cells were exposed to the gram-negative marine bacterium V. parahaemolyticus which usually expresses two type III secretion systems: T3SS1 and T3SS2. In this screen T3SS2 has been inactivated and only T3SS1 is functional. Cells were screened for gene knock-outs that conferred resistance to T3SS1 induced toxicity.|This screen is one of two biological replicates from this paper (screen 1 and 2 are replicates)

Cells: HT-29 (Colonic Adenocarcinoma Cell Line)
Setup: Toxin Exposure, 2 Hours, V. parahaemolyticus with active T3SS1
Phenotype: response to toxin
Library: Avana (CRISPRn, knockout, Cas9)
Format: Pool, positive selection
Genes scored: 1045
Analysis: STARS
Study: Blondel CJ (2016), PMID 27453484

Hits (1045):
SLC35B2, P4HB, TFAP4, DPF2, ARID1A, PLOD3, COL17A1, BRD2, SS18, HS6ST1, SMARCA4, SMARCC1, STK11, SMARCB1, SPTBN1, NCKAP1, MPC1, DHX29, AMBRA1, BRK1, SMU1, OTUD5, AGFG1, ABI1, WASF2,
FOXS1, CPD, HMG20A, POU3F3, YTHDF2, SCAND1, PDHB, TMC7, AHR, RALGAPB, ZNF384, POLR2D, MAP2K7, MYOD1, LGALSL, TMPRSS7, SFT2D3, CLEC1A, AGTR1, ANXA1, SPTAN1, TGFB2, KCTD10, SH2D3A, PDZD11,
MAP2K4, RBM42, EXT2, RAVER1, LAGE3, ZBED4, NXT1, EPB41, TMEM87B, SLC2A13, ARID1B, CASD1, CRISPLD2, UBE2D3, OR51B5, C12orf56, KCTD5, MAPKBP1, TCP1, PLIN2, NOL4L, NECAB1, SEMA4B, SRC, PEX5L,
TENM4, TESMIN, FOXQ1, EOGT, ZFYVE21, NUCKS1, COX4I2, TP73, SNN, NINL, CXXC5, GLIS2, CHAC2, ATP1B1, UPK3BL1, CGGBP1, RBX1, HOXA11, PARP2, FAR1, GLT8D2, KIAA0586, NF2, SLC17A9, POMZP3,
NFKB1, ZNF585A, PDZK1, LIX1, GCK, OR10V1, CNBD2, PDLIM5, NUP54, TNFAIP6, PTH1R, CASC3, SHISA9, AMIGO3, AEBP1, ADCY7, ZC3H12A, MCFD2, CRK, ADCY9, EEPD1, PI4K2B, XKR6, CNTN5, LIN7A,
SPRN, ANKRD40, NCOA2, ARHGAP5, EGF, ARPC1B, PPARD, GABRA1, MBNL3, APP, USP22, IL36G, CRAT, ST3GAL2, POTEC, MTX1, GABRP, WFDC3, FOSL1, CDC5L, RIT1, ELF5, TNIK, SPATA25, OVOL1,
PTPDC1, SAT1, KCNIP4, LGALS9B, AIP, UBAP1L, WSB1, FAM199X, CCDC85C, CKAP5, MMP19, DEFB124, CBLL1, RILPL1, PAXIP1, RBM5, CAMKMT, FRRS1, CNKSR1, PRDX5, SMARCD2, CILP2, DHX8, FNBP1L, PHF14,
SLC6A8, BOC, PPP1R16B, PTK6, APBB3, SRSF2, CHST15, PLEKHA8, ADNP, POMGNT1, CHMP1A, WFDC12, NSMF, TMEM229A, HSBP1, GORAB, PON3, CDC42SE2, CDKN3, TCEA2, IL3RA, SMYD3, NOD2, WEE1, HAMP,
IER5L, GDF5, HOXA7, HOXA13, FBXO46, TMEM61, NOL3, DLG3, C19orf18, ARAF, OTX1, SDF2L1, AQP9, BCAS1, HAUS3, KIF3C, SH3GL3, GSTM5, STXBP5L, TBX18, SOHLH1, TMEM39B, AREG, TCEAL1, MPRIP,
HCRTR2, GTF2B, LSM1, IFT88, ALCAM, LYPD2, CARMIL2, CDC42EP2, COL8A1, PPP3R1, B4GALT6, PHF3, ZNF787, CHD5, NUMBL, GRM1, CREBBP, CWC22, RHOF, OTOA, PHF12, SETD7, WASHC3, AATF, NFIX,
DNAJB13, TAS2R10, FUCA1, STARD5, MTURN, GPX8, ADSS2, MEIS2, TRMT61B, DEFB135, CDC34, ANK1, OR4D5, PXK, HERPUD1, RAB29, CRACD, ORAI1, SUPT6H, CCSER1, RTL8C, PCIF1, CST11, LRRC8D, ZNF202,
WDFY1, H2AZ2, EPHB3, OR52M1, CEACAM16, CLVS2, BCL7A, PRSS27, EIF3I, ZMAT3, SOBP, NRGN, SLC45A3, ANKRD33B, B3GALT1, GPR173, CCL20, GBA1, SLC22A14, APOC4, ZNF713, PHIP, ZNF527, CDC42EP4, MGP,
ASB8, OSBPL2, RBP5, GDPD5, CELSR3, PTEN, ELFN2, SPATA31A6, VWC2L, ABHD6, CYB5D1, TP63, OVOL2, ANO1, CTSL, RIMS2, ASCL4, PSRC1, BTBD1, KATNAL2, NSG1, DIPK2B, PACRGL, KLRC2, CEP57,
ZDHHC24, MAP1A, GATA4, OTUB1, LHFPL2, CPNE2, WDR90, IFT52, CYP1B1, KLHL26, MARCHF10, FLRT1, COMMD2, NUDT16, PRELID2, ZC3H14, ELOVL4, RHOG, TOPAZ1, BLOC1S2, CTNNBIP1, KHDC1, GSTT1, SLC22A11, FNDC9,
KIF9, SH3RF2, FHIP2B, CD37, RAB4A, INHBA, CCBE1, FAM181B, SPRED3, NIPA1, PAPSS1, HTRA3, MGAT4B, SKOR2, STARD13, HABP4, EHBP1, NSF, TXNRD2, HDAC1, LRRC66, DNAH14, CDS1, TTC36, RFX8,
PPP1R3A, PRDM1, MTCL3, SEZ6L, ISG20, ACTR3, OR2A5, ZNF728, GBP2, BAZ1B, RAB5B, INTS9, CACNA1D, OR4C11, NPRL2, SLBP, CKMT2, NMBR, SMCO2, TMEM260, TRIP10, SIN3A, SIKE1, EGR1, CZIB,
IFIT3, CMTM8, IFT80, LNX2, DLX6, SP110, ZRSR2, IGFALS, SERTAD4, ZNF317, FGF19, CD4, TIPARP, SRXN1, GRK2, DEFB1, HAUS7, CXorf66, OR2B3, HMGCS2, CNOT8, LIAT1, SPAG6, MARF1, MESP1,
SPMIP7, STARD4, IRAK3, PHF21A, PAN3, FAM110A, SQOR, TMEM97, MYBPC3, ZBED8L, IMPG2, ALOX5AP, FZD4, CLIC5, KCNJ15, BLOC1S6, RAPGEF1, NEURL2, GJB6, UNCX, RUSC1, TWF2, SERTAD2, SEC14L5, ABT1,
SNAI2, GPX6, FXYD7, KCNJ10, GPLD1, ARF1, C10orf120, ERP44, PHF10, MLH3, NKD2, KAT2A, LHFPL1, STXBP2, TBC1D3B, MAP3K8, UGT1A4, PCDH11X, FATE1, FBF1, ZNF703, KLHDC10, MAP7D2, MYL12B, CD27,
LRTM1, PLEKHO1, PHF6, TSG101, MAP4K1, XYLB, SGCG, PRSS50, RAI1, SLC67A1-AS, CCT8L2, PPP1R36, CREB3L2, TRIM7, OR7E24, SLC7A11, PLCB1, MYL7, POLE, EVX1, MTMR11, PCLAF, FZD9, ADA, GPR101,
TP53I3, NEK1, ARHGDIB, GSC2, CCDC122, MASP2, CNOT2, KAZN, TENT5D, EIF2AK3, THRA, RP9, TAPBPL, YWHAE, GPR34, F10, SEPTIN8, PSD4, SH2D4A, SOWAHA, ZNF764, DKK2, BAAT, GALNT9, C1orf56,
PDCD1LG2, HAL, ZNF845, MTF2, PRR23B, PHF19, PIM3, G3BP2, LRRC55, RASGRF1, CST4, HSF2BP, H3C6, EFHD1, FAM86B2, ZNF740, GALNT3, PAFAH2, LAMB4, NKAIN3, NOM1, LRRC43, EBF3, YTHDC2, PSMA8,
MAP6D1, SCARF1, PCBD1, MAGEB1, ZSWIM6, KIF7, FBL, FOXO4, THOC6, MLX, HABP2, MYCBPAP, KCNJ11, KRTAP9-9, MATCAP2, OR1K1, IKZF5, EBAG9, ANKIB1, N4BP1, MINAR2, NT5DC3, EPB42, OR10G7, DNAJC22,
C11orf91, KLKB1, ACSL4, SLC19A4P, GSTA2, PSPH, FOXK1, RAB15, KRT8, MICAL2, RRP36, TMEM259, BPIFB1, BICC1, PDHA2, NRN1L, H4C9, MYL6B, HIBCH, MICA, ARPC5L, BANK1, CDCA7, VPS28, GIGYF1,
TRPV5, ETV1, GIMAP4, ENOSF1, RPS20, ACAP2, TRIM55, ZNF774, RUFY3, RBMS1, AP4E1, COX8A, ADPRS, NLRP4, ARMH2, TESC, PSMD14, MAP2K3, VEGFD, HIP1, PTPN18, PXT1, PREP, PALS1, TRPT1,
MSGN1, DLC1, SLC26A2, GABRQ, ACTL6A, VCPIP1, CNNM1, DEGS1, NKX2-3, TAS1R3, RPL17-C18orf32, JMJD7-PLA2G4B, SNCAIP, IHO1, PEX13, STK16, TWIST1, SRPX, ASXL1, TRPS1, POTEH, MS4A5, ENTREP3, LEAP2, CPT1A,
NUTM2B, ELOA, WDR19, OR2L5, IL1R2, RANGRF, C17orf75, TMEM200B, TNK1, GAN, CHST3, E2F8, ARHGAP45, TAAR5, LGALS9, BPIFA3, NOMO2, ARHGAP10, VMAC, TIMP3, EMP3, PHLDA3, FAM184B, TIMP2, ZNF682,
PAFAH1B2, ACTR1B, SAC3D1, BBX, OR5T2, MACF1, NRP1, PLPPR3, BCL7B, SERPINB6, NFATC2IP, SELENOK, TRPV2, RTN4RL2, USP40, POLDIP3, UBQLN1, OLFM3, KRTAP9-6, L1TD1, MAP7D1, SLC19A1, GJD2, PTPN9, UBE2V1,
CCL8, GRIN2C, RPL3L, DERL3, SPP1, KCNMB2, MPC2, FGFBP3, DNAH12, HOXB6, ITGAL, TRPV3, NOL8, COG6, MZT2A, SPMIP2, ABHD17B, PCMTD1, ITCH, GSK3A, SIGLEC9, SBF1, PPP1R21, RPL6, MACROD2,
CFAP69, CFAP61, MTPN, ACOT4, SERPINB10, TSNAXIP1, TTYH2, KIF1C, RIMS4, FOS, BCOR, TMEM131L, KIR3DL2, ISOC2, EGLN3, CD6, ST6GAL2, CUX2, EMP2, SEC22C, SIX4, KRT31, GPR179, KMT2C, METTL21A,
TCEAL3, CAST, P2RY8, DHH, GSTM1, ZNF512B, TTC23L, STARD10, RTKN, RAB23, MMP8, PLEKHH1, COL1A2, OSGIN1, KSR2, ERCC6L2, UCK2, CRLF3, GPX5, RASAL2, USP35, ADAMTS14, LGALS2, ZG16, LONRF3,
LIF, C3orf18, FITM2, RHOBTB2, PCOLCE2, RASD2, RNF212B, DOCK11, ZMYM5, CDC40, MINK1, NRIP2, APCDD1L, AP1M1, CRIPTO, RASD1, ALDH1A2, RNF214, SLC30A1, CAPN6, SERPINB12, LARGE2, ARHGAP42, PNCK, ROS1,
BCCIP, KIN, CNTN4, KLHL12, AGPS, NPM2, AMACR, ANKS1A, OAT, TMEM86A, EPB41L5, NT5DC2, SMARCC2, PRUNE2, OR8D2, ING2, EEIG2, PPP3CA, S100A6, LAMA4, HOXC13, TDRD3, CHAF1B, FREM2, BLOC1S3,
FGF21, REXO1, RPS4X, TBX3, CALHM5, APOBEC2, OR10X1, PRICKLE3, AKAP4, ARHGAP30, OR5M11, PTPN4, ZNF341, RBFOX3, SCGB2A2, TDRKH, CCDC148, S100A13, GPR141, CD300LB, IRX1, CFAP65, MGARP, RNF126, NT5C2,
RTP1, DDO, SOX12, GUCY1A2, PKNOX2, RNF112, XAGE5, STON2, CDKN1B, HNMT, ADAMTSL4, HYAL3, ANGPTL1, OR6C74, AIPL1, SYNGAP1, SULT1C2, PANK1, SDF4, SNCA, SORBS3, HTR1B, SLC27A6, XKR3, KLK9,
BAIAP2L2, SLC39A12, FOXJ1, FOLR2, EPCIP, ZNF846, SLC27A1, RNF41, SALL4, NTMT2, MAPK9, MSMP, ZNF2, PRELID3A, EIF4E, MZT1, ZNF397, GGT7, ADGRG5, PALS2, NEFH, C5orf24, DNA2, UNC5B, NXPH1,
KCNJ9, FARP2, SPINK4, PREX2, NCOA3, BTBD18, SEMA3G, AP3S1, GIGYF2, TAF15, CPNE1, PIWIL1, QNG1, OLFML2B, RPA1, TDRD9, DPP10, ARK2C, H2AC21, HOXD3, NOL6, TMPRSS11A, LOXL3, TAC4, PTPRE,
TNR, ZNF681, OR5AN1, CFAP100, FIS1, FLT3, GDI1, FAM168B, BRCC3, CLLU1-AS1, TOR3A, REST, SLIT2, SH2D5, MITD1, MYO5C, ZNF841, KLHDC8B, PITPNM2, SLC38A10, ELF2, CFAP20DC, CDSN, TRIM47, OOEP,
ZNF45, ESR2, TPP1, C21orf91, VSIG8, DEFB132, G6PC1, TRPM1, RNF114, LHFPL7, YWHAH-AS1, C22orf23, GNG7, HCK, EXO5, GTF2IRD1, VWA3B, PAPSS2, CYB561, CACNG1, TOR1AIP1, FAM9C, ZNF485, HDAC7, RNF216,
SYT2, AARSD1, ABCB1, ARMC3, ZNF585B, ADAMTS1, EFNA5, ALAS2, FJX1, OR4D6, MERTK, ZNF490, ZNF76, SLU7, HTR2B, ACTRT3, SULT1E1, GFRA3, UBL4A, NR1D1, C10orf126, ZNF121, PLSCR3, SF3B5, CSRP3,
HOOK2, RAVER2, ARMH4, GSC, RPS6KA4, AXIN2, PKIB, LRRC8E, OR8H3, BMAL2, TEX9, TMEM138, SGCE, BMPER, GRP, MAPRE1, UCP3, KIR3DL3, C14orf93, DEFB123, PLEKHG4, ZNF658, BTBD8, NKIRAS1, IGSF3,
PLCE1, NUDT13, MFNG, PARD6G, C1orf52, EYA2, MICAL1, ACE, ZKSCAN1, OR10A5, CHIC1, AGAP7P, KRTAP5-5, PXDNL, ELOA3BP, ELOA3P, EIF3CL, SLC35A1, ZKSCAN2, GALNTL5
